Gene set: ULK-101_SW 1271
Species: Homo sapiens
Database: Harmonizome dataset Tahoe Therapeutics Tahoe 100M Perturbation Atlas
Description: ULK-101 perturbation in SW 1271 cell line (Tahoe Therapeutics)
Set type: drug perturbation
Association: gene-drug perturbation associations by differential expression of gene following drug perturbation
Measurement: gene expression by RNA-seq

Increased expression (100):
ITGA2, ZSWIM6, DTNA, HSP90B1, AKAP12, SQSTM1, MT2A, BIRC3, INTS6, HIVEP2, CD44, ARIH1, HNRNPC, ABTB2, GLS2, SERPINE1, PLOD2, NFAT5, HDAC9, ARHGEF28, RPLP1, UBAP2, VMP1, FMNL2, NPM1,
STAT3, SH3KBP1, TUT7, NFKB1, SPIDR, KCNMA1, ACAP2, C6orf62, FNIP1, MYO10, MCTP1, AFF4, CEMIP2, NGLY1, HSP90AA1, MMAB, PCNX4, YAP1, PSEN1, MYO9A, IGF2BP2, HOMER1, HSP90AB1, PPP1R15A, AHNAK,
ERC1, TTC3, POLR2A, UBE4B, IRAK2, NEDD4, MCL1, NPR2, GOLGB1, TRAPPC9, ABL2, TPST1, TRA2A, FBXL20, PABPC1, ARL13B, OXSR1, DMXL1, SPOCK1, SLC4A7, NUFIP2, TTC17, PPP1CC, SPATS2L, HEATR5A,
G3BP1, MACF1, HSPA1A, S100A9, ALCAM, MAST4, ITPR1, HMGA2, ELL2, AOPEP, DNER, ACSS2, PNN, SLC5A3, PTPN4, RAI14, ZEB1, DIS3L2, SMURF2, CAMK2D, ZSWIM4, RASA2, IFRD1, AHR, RPS6KA5

Decreased expression (100):
GAPDH, LDHA, IGFBP3, TMSB10, TPT1, TOP2A, UACA, CENPF, TAS2R14, RTN4, RBM39, EIF2S2, TBL1XR1, NUCKS1, ZBTB20, ATF7IP, RORA, GNAS, ANKRD28, DST, MKI67, PFN1, NCOR1, OSMR, GOLGA4,
TPX2, CSDE1, IMMP2L, TPM4, DEK, BIRC6, DIAPH3, YBX3, VIM, SMC4, ANXA2, HNRNPK, PTPN14, ACTG1, ATXN1, FMN1, POTEF, HNRNPA2B1, TCF12, PPIG, FBXL17, TMEM14B, BHLHE40, PRH1, LRRFIP1,
RBM25, FTH1, NALCN, DERA, TRPC4AP, H3-3B, AKT3, IER3, ZC3HAV1, KDM5A, PKM, NUP58, SLC2A3, NF1, ANP32B, BDP1, RAB5A, RPL9, SETD5, RAD51B, PLEKHA5, ZFHX3, RNF213, BCAR3, ENO1,
PTPRG, EP400, EXOC4, UBAC2, TMEM123, MKLN1, DLG1, NFE2L2, NCAPD2, SCLT1, ZKSCAN1, DDX17, PHLDB2, CKAP5, UQCRB, DYNC2H1, CCAR1, CWF19L2, UBB, TPI1, NDRG1, LUC7L2, RPS25, NSD1, MAP3K2
